ifosfamide-6279
Homo sapiens, Harmonizome dataset CMAP Signatures of Differentially Expressed Genes for Small Molecules

Set type: small molecule perturbation
Association: gene-small molecule associations by differential expression of gene following small molecule perturbation
Measurement: gene expression by microarray

Increased expression (98):
- KBTBD11 (kelch repeat and BTB domain containing 11)
- IDI2-AS1 (IDI2 antisense RNA 1)
- PDGFD (platelet derived growth factor D)
- GABRA2 (gamma-aminobutyric acid type A receptor subunit alpha2)
- PSPH (phosphoserine phosphatase)
- IFT140 (intraflagellar transport 140)
- IFT38 (intraflagellar transport 38)
- CYP3A4 (cytochrome P450 family 3 subfamily A member 4)
- CUZD1 (CUB and zona pellucida like domains 1)
- TAGLN3 (transgelin 3)
- KCNN4 (potassium calcium-activated channel subfamily N member 4)
- POLG (DNA polymerase gamma, catalytic subunit)
- SLC1A4 (solute carrier family 1 member 4)
- CD3D (CD3 delta subunit of T-cell receptor complex)
- TTBK2 (tau tubulin kinase 2)
- MED16 (mediator complex subunit 16)
- GABRR2 (gamma-aminobutyric acid type A receptor subunit rho2)
- SLC5A2 (solute carrier family 5 member 2)
- DOCK5 (dedicator of cytokinesis 5)
- KRT17 (keratin 17)
- SPPL2B (signal peptide peptidase like 2B)
- NTS (neurotensin)
- MAP3K1 (mitogen-activated protein kinase kinase kinase 1)
- CLIP4 (CAP-Gly domain containing linker protein family member 4)
- UBOX5 (U-box domain containing 5)
- KMT5A (lysine methyltransferase 5A)
- TREX1 (three prime repair exonuclease 1)
- ACSBG1 (acyl-CoA synthetase bubblegum family member 1)
- MAP4 (microtubule associated protein 4)
- UBE3A (ubiquitin protein ligase E3A)
- ST7L (suppression of tumorigenicity 7 like)
- LZTS3 (leucine zipper tumor suppressor family member 3)
- CXCL8 (C-X-C motif chemokine ligand 8)
- APOL6 (apolipoprotein L6)
- ADAM8 (ADAM metallopeptidase domain 8)
- PARVA (parvin alpha)
- SKA1 (spindle and kinetochore associated complex subunit 1)
- PLXNA1 (plexin A1)
- PLPPR2 (phospholipid phosphatase related 2)
- BLTP1 (bridge-like lipid transfer protein family member 1)
- SLC16A5 (solute carrier family 16 member 5)
- WNT2B (Wnt family member 2B)
- CLSTN2 (calsyntenin 2)
- LIMK2 (LIM domain kinase 2)
- FOXJ3 (forkhead box J3)
- MYH14 (myosin heavy chain 14)
- ROM1 (retinal outer segment membrane protein 1)
- BMP4 (bone morphogenetic protein 4)
- CEACAM5 (CEA cell adhesion molecule 5)
- PPP4R3A (protein phosphatase 4 regulatory subunit 3A)
- GPR31 (G protein-coupled receptor 31)
- TLE4 (TLE family member 4, transcriptional corepressor)
- PTGIS (prostaglandin I2 synthase)
- ALS2CL (ALS2 C-terminal like)
- ZDHHC11 (zDHHC palmitoyltransferase 11)
- PMCHL1 (pro-melanin concentrating hormone like 1 (pseudogene))
- ZNF428 (zinc finger protein 428)
- TESC (tescalcin)
- SMC1A (structural maintenance of chromosomes 1A)
- A1CF (APOBEC1 complementation factor)
- NEURL1 (neuralized E3 ubiquitin protein ligase 1)
- IKBKE (inhibitor of nuclear factor kappa B kinase subunit epsilon)
- CDH6 (cadherin 6)
- INKA2 (inka box actin regulator 2)
- NEK9 (NIMA related kinase 9)
- DDX11 (DEAD/H-box helicase 11)
- PRDX2 (peroxiredoxin 2)
- EDNRA (endothelin receptor type A)
- SETD1A (SET domain containing 1A, histone lysine methyltransferase)
- CAMK1 (calcium/calmodulin dependent protein kinase I)
- SH3BP2 (SH3 domain binding protein 2)
- SDHD (succinate dehydrogenase complex subunit D)
- APP (amyloid beta precursor protein)
- KLK5 (kallikrein related peptidase 5)
- ARRB1 (arrestin beta 1)
- STAG3L4 (STAG3 cohesin complex component like 4 (pseudogene))
- DSCAM (DS cell adhesion molecule)
- ERCC5 (ERCC excision repair 5, endonuclease)
- WIZ (WIZ zinc finger)
- SIPA1L1 (signal induced proliferation associated 1 like 1)
- CYP2R1 (cytochrome P450 family 2 subfamily R member 1)
- FZD7 (frizzled class receptor 7)
- MACF1 (microtubule actin crosslinking factor 1)
- DAGLA (diacylglycerol lipase alpha)
- TRD (T cell receptor delta locus)
- SUGP1 (SURP and G-patch domain containing 1)
- ENTPD1 (ectonucleoside triphosphate diphosphohydrolase 1)
- ARL4C (ARF like GTPase 4C)
- SIRAL2 (SIR2 antiphage like 2)
- DNAJB4 (DnaJ heat shock protein family (Hsp40) member B4)
- PER3 (period circadian regulator 3)
- H3C1 (H3 clustered histone 1)
- SUN1 (Sad1 and UNC84 domain containing 1)
- TIMELESS (timeless circadian regulator)
- RARG (retinoic acid receptor gamma)
- DAPK2 (death associated protein kinase 2)
- CEP104 (centrosomal protein 104)
- EMID1 (EMI domain containing 1)

Decreased expression (98):
ACSF2, ADGRE5, ARFGAP1, ARHGAP10, ASAP1, ATAD5, C10orf88, CALCOCO1, CENPT, CEP131, CEP72, CFD, CHST11, CHST7, CLK2, COPS7B, CPAP, CYP27B1, DAPP1, DDX43, EDC3, EEF2KMT, ERO1A, EVPL, F8,
FKBP10, FLT4, FPGS, GFPT2, GPRC5C, HIRA, HOOK1, HYOU1, IFT46, IFT81, IMPACT, KAT2A, KCNMB3, KIZ, LRRC20, MAFB, MAGEF1, MAPKBP1, MATCAP2, MBIP, MICALL2, MNX1, MRM1, MTHFSD, MUS81,
MYO19, NALF2, NDE1, NUP42, NVL, OSMR, PAFAH1B2, PARD6A, PARP12, PLA2G15, POMT2, PPAN, PYCR3, RBM38, RGP1, RGS19, ROBO1, RPL23AP7, SAV1, SCML1, SEC61A2, SECTM1, SF3A2, SH2D4A, SLC29A3,
SLC38A12, SLC8B1, SMCO4, SMPDL3A, STBD1, SUSD6, SYNGR3, TESK2, TOMM22, TPST2, TTC23, UGGT2, ULBP2, VGF, WDR19, ZNF141, ZNF205, ZNF219, ZNF331, ZNF747, ZNF770, ZSCAN31, ZXDC
